Gene set: 2-phenylmelatonin
Species: Homo sapiens
Database: Harmonizome dataset LINCS L1000 CMAP Chemical Perturbation Consensus Signatures
Set type: small molecule perturbation
Association: gene-small molecule associations by differential expression of gene following small molecule perturbation
Measurement: gene expression by L1000 assay

Increased expression (172):
DUSP1, GABPA, DIXDC1, NFYA, MRPS18B, PAFAH1B2, HP1BP3, RSL1D1, GPR37, GART, ABHD17B, IGFBP3, MOCS3, CAB39L, ITGA6, PLAAT2, ELAVL1, SLC2A11, TAF9B, EPB41, AGBL2, AGPAT3, PAM16, DNAJC7, UGP2,
OSGEPL1, PGM5, ME2, TTLL4, CYP2J2, YWHAH, CAPN6, KCTD20, RAD52, AP3B1, MAPK14, IMPG2, APEX1, HMGA2, LINC01260, PTENP1, PRRG4, CYP27A1, LIAS, ZNF576, RANBP1, IFT38, UCK2, EPS8L1, LMNB2,
ADAM10, EXOC5, SRSF10, ZKSCAN1, DDOST, SLC15A3, HACD3, STK4, DCAF10, USP13, SERPINB2, NFX1, JAM3, RBFA, BCCIP, AQR, MS4A2, CPED1, ACSM5, PTPRJ, DYRK4, ST8SIA4, MAPK8, HILPDA, AGPS,
CLXN, GNL3L, YAP1, ORC3, FANCC, UCHL5, DUS4L, RPP14, FGF5, KCNN3, ZNF93, IFT88, HYDIN, FAM216A, MTNR1B, FOXL1, B9D1, URI1, PLAC1, EIF5, OSGEP, NCBP1, ZWILCH, KMT5A, PPP4R3A,
CTSS, XRCC5, B4GALT1, UGGT2, PRMT5, CWF19L1, CHRNB1, MTHFS, CCDC170, SIRPB1, KXD1, TRPM6, SLC16A1, VRK2, BCL2L2, MDM4, SHC1, PPP1R12B, KPNA4, ARHGEF28, SRSF1, AJAP1, YBX3, LRRC23, RAB30,
DFFA, WDR73, POT1, RFC2, PDE8A, DHX35, TESMIN, CTNNA1, ALDH1B1, P2RY4, ATG5, CLPX, SRSF7, ZBTB35, ACVR2B, RPL8, SLC1A2, MAP3K2, MRPL35, RIPPLY3, STEAP1B, CDC37, MYC, UQCRFS1, EIF2S3,
MEIS2, HNRNPC, CCND2, DNAAF5, GPHN, RBMS2, KIF5B, ZNF207, UBE2G2, PGGT1B, NDUFA7, SIGLEC9, BEST2, SCAF8, SMAD4, CAPRIN1, SERPINI1, TAS2R7, GTF2I, TESC, EIF5A, KLF3

Decreased expression (184):
ATMIN, AREL1, APPBP2, EGR3, CDIPT, TMEM97, PTPRA, GFPT2, ATP8A1, FDFT1, IL1RAP, DPYSL2, HACD2, SGPL1, ACBD3, NMNAT2, PIK3C2A, GNPTAB, PFKFB3, MMD, SLC25A44, ATP6V0E1, PHLDA2, SECISBP2L, MPZL1,
TPST1, PCYOX1L, PPIE, TBPL1, USP32P2, DCN, BAZ2B, E2F3, MPRIP, SLC12A8, TM9SF2, UBE2D1, DPYSL3, PRSS8, MBIP, SLC67A1, TRIB1, EPB41L2, WWP2, CRYBG1, MAP3K4, S100A13, ATP6AP2, HECTD3, ERG28,
TMX4, ICAM3, PPP1R16B, NSG2, PAPOLG, RNF144A, GALNT10, FANCA, IQSEC1, WDR44, APPL1, ACSL1, ITGAV, MMP2, ELMO2, PARP1, KLHL2, CYTH1, RAI2, RUBCN, BLVRA, CTNS, PYHIN1, LAMC2, PLEKHB2,
MCCC1, SEC24A, PHTF2, LIF, SUSD6, SFXN3, LUZP1, RAB22A, FOSB, PDZD7, PAEP, CCNI, G3BP1, PPP2R1B, MAF, EPS15, CELSR2, ADARB1, SACM1L, FAM3C, ZCCHC14, BCL10, LGALS8, PCMT1, GGCT,
GPR137B, BNIP3L, CCNA1, YTHDF3, WDR47, ADAMTS9, GOLGA8H, RAP1A, NHS, RNMT, ZDHHC7, PDGFRA, ATP6V1B2, LIFR, ABCF3, ZBTB11, STX6, PLA2G15, BNIP3, MYL12B, RAB17, OSBPL8, HDAC1, C1orf50, ZCCHC24,
KLK11, SH3BGRL3, CPNE3, C5orf22, LEPR, SH3BP5, CBLB, KIF3C, PGM3, BLTP1, HLTF, DENR, NDUFS8, SARAF, PRKAR1A, ZNF318, IL32, SEPTIN7, PRDM2, KLF10, MED13L, WWC3, VAPA, GOLM1, CACNG4,
PIM1, ZNF862, SERINC3, HOMER1, HNRNPH2, UBE4A, KIAA0232, BLCAP, SYNJ1, NAA50, MAP3K3, TRAF5, DVL3, ZC3H12A, MYT1, NFATC2IP, ELF4, ZFAND6, SUCO, NR4A1, SCML2, ALDH9A1, CHMP7, HECTD4, C2orf42,
CMC2, DPYD, ZNF672, TBC1D4, ENTPD4, SHROOM2, PTPN1, AVL9, ICE1
